# CA-65-MK91_0.1uM

Organism: Homo sapiens
Source: Harmonizome dataset NIBR DRUG-seq U2OS MoA Box Gene Expression Profiles
Set type: drug perturbation
Association: gene-drug perturbation associations by differential expression of gene following drug perturbation
Measurement: gene expression by RNA-seq

Dose=0.1uM, Tosedostat targeting ANPEP, NPEPPS, LTA4H (Novartis, 15547703)

Increased expression (3):
KRT18, VAPA, RPS11

Decreased expression (1):
- HLA-A (major histocompatibility complex, class I, A)

Link: https://pubchem.ncbi.nlm.nih.gov/compound/15547703
